Organism: Homo sapiens
Source: Enrichr library LINCS L1000 Chem Pert Consensus Sigs
Set type: genes differentially expressed after treatment with a drug or compound
Resource: https://maayanlab.cloud/sigcom-lincs/#/Download

Up-regulated or higher (247):
HERC5, DNMT3B, PRKDC, DPY19L1, ALPL, SIRT3, RCN1, TNIK, ID4, DICER1, ADD2, EDNRA, CDH1, MAN1C1, MATN2, SEMA5A, RCAN2, NKTR, LPL, CBX5, AQP3, DAXX, NLGN4X, FGFR2, TENT5A,
TARDBP, NTRK2, RHOBTB3, ISG15, RNASE1, PCDH17, FOXJ3, PTN, FAM13A, RBM15, HNRNPU, NR4A2, MAP1B, TTC39A, SLC27A2, SCGB2A2, CADM1, GPRC5B, SCGB1D2, MFAP3L, ARHGAP19, GRIA2, GLDC, ITPRID2, LRP4,
NACC2, MAP3K5, SCG3, MID1, CD36, MFAP2, OGT, ZIC1, QPRT, PPARG, FBXL12, GREB1, G0S2, SPRY4, PLEK, RPS4Y1, PKIA, TFF3, TRIM9, ZNF532, BEX1, PITRM1, LAMP5, SNRNP200, PCDH9,
IFITM1, POSTN, SORBS1, METTL3, SEC14L1, GAREM1, TRIB2, RBFA, CYP4B1, PLXNC1, CXCL14, RRS1, VEGFA, NES, SLC25A6, MCAM, SRSF6, LONP2, MTCL1, PLIN2, CCNE2, SFRP4, ZC3HAV1, MARCKS, CCNF,
DCLK1, NAV2, PIP4K2A, USP48, DUSP6, RAPGEF5, CAPRIN2, MLPH, ABCA1, MEIS2, METRN, SMARCC1, NR4A1, ANKS1A, LGALS3BP, SFTPB, TMEM164, SEC16A, CIT, PNISR, COL21A1, HNRNPM, CD320, SPRY2, SETD6,
STK10, PTPRN2, FBP1, SORL1, DST, ZW10, TMEM176B, SARAF, MSANTD2, ADI1, DMD, CD44, GOLGA8H, DDAH1, KIF14, SUPT16H, PBX3, DPYSL3, CEP170, HAUS3, PIP, KLF6, FAM193A, NUCLEOLIN, ABAT,
RUFY3, SIK1, RNF38, DDX21, STEAP3, CX3CR1, MMP1, RAPGEF2, PLAT, POLA1, EIF4B, RGS5, UBR4, LPCAT1, HSPA5, MAP4K3, PABPC4, ANOS1, SIDT2, ECPAS, MAP7, CARMIL1, FGL2, KANK1, DLC1,
NCOA2, LAP3, NDNF, RBM26, PTGIS, ENAH, PSIP1, LUC7L3, NEFH, CHD1L, MPDZ, ZBTB20, PRPF3, NID1, POLR3G, HEY1, CTBP2, PUF60, QDPR, PLEKHB1, CHL1, CRISPLD2, APOD, SCUBE2, HNRNPA1,
BAG6, TARP, SRPX, HMBOX1, PLAAT3, CD93, NR2F6, PCSK1, C2CD5, ANK2, SFTPA2, PDZK1, PTPRZ1, PDZRN3, NANOG, GAL, FTO, PBX1, HNRNPH3, HNRNPA2B1, PDGFD, CTH, CBX1, RET, EGR3,
PELI1, ADGRA3, FRZB, SPP1, DDX42, TUBB2B, HOMER1, NOTCH1, RNF128, HEPH, OTUD4, EDNRB, HSPA8, RTN1, SEMA6A, EXOSC10, DPYSL2, VCL, GAD1, PTP4A2, SLC20A1, GPM6B

Down-regulated or lower (244):
ABHD6, ABLIM1, ACYP2, ADA, ADAMDEC1, ADRB2, AKR1B10, AKR1C2, AKR1C3, ALDH1A1, ALDH3A1, AMDHD2, ANPEP, APOB, APOBEC3G, APOC2, APOE, ARL6IP5, ARPC5, ATG5, ATP6V1D, BAD, BCAP29, BCL11A, BCL2A1,
BIK, BIRC3, BLNK, BTG2, C1RL, C3, CASP10, CCK, CCL20, CCNB2, CCR7, CD19, CD48, CD52, CD69, CD79B, CD9, CDC20, CDK14, CDKN1A, CEBPG, CES1, CES2, CETN2, CFB,
CGRRF1, CIAO3, CLCA4, CLEC11A, CLEC2B, COG5, COMMD3, COMMD8, COMT, COPE, CORO1A, COX7A1, CRIP1, CRYBG1, CSTA, CXCL1, CXCL5, CXCL6, CXCL8, CYCS, DCK, DES, DIPK1A, DLD, DNTT,
DSG3, DSTN, ECM1, EFNA1, EHF, ELANE, ELF3, EMP1, EMX2, ENC1, ETHE1, EVI2A, FADS3, FAM171A1, FGFBP1, FHIT, FHL1, FRMD4B, FST, FUCA1, GABRP, GALNT1, GALNT14, GIMAP4, GMDS,
GNAI1, GOLT1B, GPX1, GSN, GSTP1, GYPC, HACD1, HEBP2, HP, HSPB1, HSPG2, ID3, IFNGR1, IFT57, IGLL1, IL1R1, IL1R2, ISG20, ITGA5, JUP, KDELR3, KLHL24, KLK10, KLRB1, KRCC1,
KRT13, KRT15, KRT16, KRT17, KRT19, KRT6A, KYNU, LCN2, LMO4, LSM1, LTF, MAB21L2, MAL, MDH1, MDK, MED6, MFAP5, MIF, MMP7, MRPL35, MRPS16, MT1E, MT1F, MT1G, MT1HL1,
MT1X, MYB, MYRF, MZB1, NDUFA9, NDUFB5, NEK7, NFKBIE, NMU, NPY, NQO1, NUDT11, NUPR1, NXN, ODAM, OLFM4, OXSM, PALLD, PCNA, PDCD6, PERP, PHYH, PI3, PIGP, PIK3IP1,
PLCB1, POU4F1, PPL, PRSS21, RAB11FIP1, RAB5IF, RAMP1, RARRES1, RARRES2, RASGRP1, REG1A, RETREG1, RGCC, RGS10, RHCG, RIPK4, RNF130, RNH1, RRAS2, RTP4, S100A12, S100A8, S100A9, SAR1B, SCEL,
SELENOF, SELENOT, SERPINA3, SH3GL3, SINHCAF, SLC25A1, SLC35A3, SLPI, SMAD1, SNRPB, SOD2, SPRR1A, SPRR1B, SPRR2B, STEAP1, TCEAL9, TF, TFPI, TGFBR2, TGM1, TM4SF1, TMEM126B, TMEM230, TMOD3, TMPRSS2,
TNFAIP3, TNFAIP8, TNFSF10, TNIP1, TPD52L1, TPM4, TPST1, TRIM16, TRIM38, TSC22D3, TSPAN8, TWF2, VAMP5, VAMP7, VBP1, VTCN1, WFDC2, ZNF185, ZNF277

Set: Fomocaine
